Gene set: BRD-K32712332
Species: Homo sapiens
Database: Harmonizome dataset LINCS L1000 CMAP Chemical Perturbation Consensus Signatures
Set type: small molecule perturbation
Association: gene-small molecule associations by differential expression of gene following small molecule perturbation
Measurement: gene expression by L1000 assay

Increased expression (71):
- ELP1 (elongator acetyltransferase complex subunit 1)
- SH3BP5 (SH3 domain binding protein 5)
- PLCB3 (phospholipase C beta 3)
- CCDC86 (coiled-coil domain containing 86)
- SIRAL2 (SIR2 antiphage like 2)
- COX6A2 (cytochrome c oxidase subunit 6A2)
- TMEM132A (transmembrane protein 132A)
- TMEM53 (transmembrane protein 53)
- UTP18 (UTP18 small subunit processome component)
- DST (dystonin)
- ZNF652 (zinc finger protein 652)
- CALML4 (calmodulin like 4)
- CD101 (CD101 molecule)
- ALK (ALK receptor tyrosine kinase)
- SNRPN (small nuclear ribonucleoprotein polypeptide N)
- PNMT (phenylethanolamine N-methyltransferase)
- ACKR4 (atypical chemokine receptor 4)
- HRH3 (histamine receptor H3)
- TPT1 (tumor protein, translationally-controlled 1)
- FAM32A (family with sequence similarity 32 member A)
- MYBPC1 (myosin binding protein C1)
- TACC2 (transforming acidic coiled-coil containing protein 2)
- HLA-G (major histocompatibility complex, class I, G)
- ABCA1 (ATP binding cassette subfamily A member 1)
- GH1 (growth hormone 1)
- CNR2 (cannabinoid receptor 2)
- DICER1 (dicer 1, ribonuclease III)
- DNAI1 (dynein axonemal intermediate chain 1)
- COG5 (component of oligomeric golgi complex 5)
- ARHGAP6 (Rho GTPase activating protein 6)
- FAM163A (family with sequence similarity 163 member A)
- CCDC181 (coiled-coil domain containing 181)
- BACH2 (BACH transcriptional regulator 2)
- NDUFC1 (NADH:ubiquinone oxidoreductase subunit C1)
- ADGRL3 (adhesion G protein-coupled receptor L3)
- MYH7 (myosin heavy chain 7)
- MRPS2 (mitochondrial ribosomal protein S2)
- PMFBP1 (polyamine modulated factor 1 binding protein 1)
- KDELR3 (KDEL endoplasmic reticulum protein retention receptor 3)
- WNT16 (Wnt family member 16)
- THAP11 (THAP domain containing 11)
- SIGLEC7 (sialic acid binding Ig like lectin 7)
- CLTC (clathrin heavy chain)
- ATP2A2 (ATPase sarcoplasmic/endoplasmic reticulum Ca2+ transporting 2)
- ACTN2 (actinin alpha 2)
- SIX3 (SIX homeobox 3)
- GFRA4 (GDNF family receptor alpha 4)
- LAMA4 (laminin subunit alpha 4)
- CRAT (carnitine O-acetyltransferase)
- RPL36 (ribosomal protein L36)
- RGS5 (regulator of G protein signaling 5)
- COCH (cochlin)
- CASQ1 (calsequestrin 1)
- CANT1 (calcium activated nucleotidase 1)
- GUSBP3 (GUSB pseudogene 3)
- TRDN (triadin)
- LRRC37A3 (leucine rich repeat containing 37 member A3)
- ARHGEF38 (Rho guanine nucleotide exchange factor 38)
- SLC27A3 (solute carrier family 27 member 3)
- MYOZ2 (myozenin 2)
- QRSL1 (glutaminyl-tRNA amidotransferase subunit QRSL1)
- IKZF1 (IKAROS family zinc finger 1)
- GH2 (growth hormone 2)
- ERCC4 (ERCC excision repair 4, endonuclease catalytic subunit)
- CEACAM4 (CEA cell adhesion molecule 4)
- ENOSF1 (enolase superfamily member 1)
- KARS1 (lysyl-tRNA synthetase 1)
- HK2 (hexokinase 2)
- ZP2 (zona pellucida glycoprotein 2)
- TREML2 (triggering receptor expressed on myeloid cells like 2)
- PKIA (cAMP-dependent protein kinase inhibitor alpha)

Decreased expression (54):
CHMP4A CTRC CPA1 CLPS GNAI1 PNLIP TAF15 ARFGEF1 PLK1 LAMB3 ZNF250 INSRR SFRP5 CTRB2 CELA3B NLRP2 CLDN1 IARS2 FASTKD1 CDH1 FOLR3 MKNK1 INS RAD54B CTRL
CELA2B SIK1 TYRO3 ORMDL2 PNLIPRP1 NEIL3 TM9SF3 GP2 CDKN2B PLA2G1B HOXD9 H2BC11 TMPRSS4 GUCA1A SLC39A1 SLC19A3 IL23A ZNF217 FBXO2 PORCN RER1 EDIL3 PNLIPRP2 MAP4K4 CPB1
ASCC1 DDX52 JADE3 RAB13
